# CRCGN017_MCF10A.TP53.M_24H:K14

Organism: Homo sapiens
Source: Harmonizome dataset Carcinogenome Chemical Perturbation Carcinogenicity Signatures
Set type: small molecule perturbation
Association: gene-small molecule perturbation associations by differential expression of gene following small molecule perturbation
Measurement: gene expression by L1000 assay

acrylamide 33.43 um perturbation at 24 h in MCF10A.TP53.M (Carcinogenome)

Increased expression (4):
CCP110, FGFR4, GPER1, AGR2

Decreased expression (10):
- DNAJA3 (DnaJ heat shock protein family (Hsp40) member A3)
- HMG20B (high mobility group 20B)
- PSMB8 (proteasome 20S subunit beta 8)
- GDF15 (growth differentiation factor 15)
- CD320 (CD320 molecule)
- RXYLT1 (ribitol xylosyltransferase 1)
- NGRN (neugrin, neurite outgrowth associated)
- PPP2R5E (protein phosphatase 2 regulatory subunit B'epsilon)
- TUBA4A (tubulin alpha 4a)
- PSMB9 (proteasome 20S subunit beta 9)
